Organism: Homo sapiens
Source: Harmonizome dataset CM4AI KOLF21J CRISPRi Gene Perturbation Atlas
Set type: gene perturbation
Association: gene-gene perturbation associations by differential expression of gene A following perturbation of gene B
Measurement: gene expression by RNA-seq

Increased expression (246):
ZMYND15 NECTIN4 CALR3 POU2F3 LYZL6 NFAM1 KCNJ2 PPP1R3C PPP1R3G HNF1A ASIC1 ATP2B3 SULT1C2 LAMP3 PSORS1C1 CSTA ZNF365 CD7 ODAD1 SYT5 ALDH1A1 INSM1 STPG4 CLIC5 SERTM1
RHEX RHOJ SLC5A7 AKAP14 PDE6C LVRN MS4A4A SLC6A3 NKAPL SLC22A9 CYP4A22 SELPLG SOX1 STAP1 GPR4 P2RY2 BTC PGAM2 UGT1A7 RGPD4 NPIPA7 NAA11 NRROS MYL5 LRG1
DMRTC1B PAX7 OXT DIO1 TAS2R13 SKOR2 GSTM5 PKD1L1 MS4A15 UBE2NL GSTM2 UMODL1 SLC22A16 CPNE8-AS1 CFAP119 DNAAF8 GOLGA6L7 SPATS1 CD300LF GPR35 VN1R1 PLN STMN4 KRT80 SPATA46
TAFA3 LINC02560 DUSP13B CIMAP1D NPIPA6 LINC02798 CFAP107 MEIOSIN ITPRID1 ATP5MGL GARIN1A SPRR2E TAF9B SLC2A3 GGACT GOLGA7B CXCL11 ANXA13 FCGR2A MAG TUBA3D PCDHA2 ACOT1 TMEM229A TLR6
TLR7 SLC2A5 APOBEC3H RTL1 MAGIX LRRC73 STARD6 CELA2A ARHGEF38 APOBEC4 MIA LOC390937 OPRK1 HHIPL2 SLC51B PCDHGA1 MAPK8IP2 TMEM139 IL1B CLCNKA HELT CCDC166 KISS1 PPP1R14C HRCT1
NNMT TMPRSS12 COX6A2 PIK3C2G CARNS1 RAD51AP2 SERPINB11 ITGBL1 GRK7 MBOAT4 BTNL9 PKHD1L1 DGCR6 CD177 DEFB113 PCP2 IER5L BATF2 PAQR7 CER1 CCDC170 GPR68 WFDC13 LGALS14 NAT2
SERPINB3 RUMY1 FAM81B GPR78 CCDC83 FGF7 SP140L PANO1 PLA2G10 TTC24 OR56A3 GJC2 RAB40AL CASR ANKRD20A1 GGN EPGN IL17B MAGEC3 TEX12 PASD1 UTS2R PITX2 TPPP2 VSTM1
RBP2 SPAG4 CHL1 CUL4B USP6NL ULK4 VMA22 RRP15 MYO3B GPRIN1 CFAP95 FHIT PCGF6 CTNNA2 ZC3H11A MUC19 IRF9 MTRES1 ZNF483 PDZD11 EXOC3 C16orf54 SYNC GGA3 SUSD5
MSANTD4 HERC6 RUSC2 CEP15 NANP ZRSR2 ACIN1 DST ATF7 CENPE DACH1 SAFB2 SHISA2 STX2 FBXW9 EDA2R DGKZ STRIP1 BBOF1 ADGRB3 ZNF786 ARCN1 PSMB3 EPC1 SRD5A1
ZNF442 CNOT7 VPS37C CCNB1IP1 UNC13B FRMPD3 ARFGEF1 DCAF16 CREBL2 HOOK1 ABI3 FLT3LG H6PD SPOCK1 ZNF843 ARMC5 ZNF600 NCR1 SSR3 SWT1 SLC35F1

Decreased expression (108):
SRGAP2C, ECT2L, OR2H2, C17orf100, ASB14, SACK1G, PAPLN, RFX3, ABCB9, DHRS4, NALCN, NT5E, ITGB1BP2, RFPL2, GATA2, KIRREL2, OR9H1, CD300A, STRIT1, SPATC1, RBM44, MEOX2, ARHGAP9, MICAL2, FPR3,
ATG2B, ALG1L2, AP5S1, TMEM176B, CYP4Z1, C17orf107, KCNK7, C6orf163, CYP2C18, SEC14L4, P2RX3, PLAC8, IGIP, SBSPON, SPATA16, PEX2, TINCR, WNK2, TRIM69, ADAM9, RABGGTA, ZNF302, EIF3E, HPCAL1, HBS1L,
SMAD2, TMEM269, DNAH5, WIF1, CYP2B6, PRIMA1, MMP24, ARHGAP5, CIB2, PPIL3, NT5M, CEP104, FAM53C, DGKE, NGEF, MSANTD7, QTRT1, IQGAP2, CYP2R1, LYPD1, CCDC102A, ONECUT2, PGAM1, PHKA2, SEMA3F,
NEK6, SMARCAD1, SPDYE10, SLC60A1, GNPDA1, PRDM2, TVP23C, PPP1R3D, SLC5A2, SLC24A3, ZNF354C, PDCD11, PRPF3, CDCA7, CCDC181, CALCR, SRI, APC, LAMA3, ZNF790, EXOC5, PCNX3, POU2AF3, STXBP4, SLC6A6,
EIF2B2, PIGU, NUP58, ALG11, ACTL6B, NCAPD3, MCTP2, UPP1

Gene list: MDFI
MyoD family inhibitor. This protein is a transcription factor that negatively regulates other myogenic family proteins. Studies of the mouse homolog, I-mf, show that it interferes with myogenic factor function by masking nuclear localization signals and preventing DNA binding. Knockout mouse studies show defects in the formation of vertebrae and ribs that also involve cartilage formation in these structures. [provided by RefSeq, Jul 2008] (NCBI Entrez Gene Database, 4188)
